CPC012 NEU 24H-vorinostat-10.0
Homo sapiens, Enrichr library LINCS L1000 Chem Pert

Set type: genes differentially expressed after treatment with a drug or compound
Resource: https://clue.io/

Up-regulated or higher (88):
- ATP6V0E1 (ATPase H+ transporting V0 subunit e1)
- CHIT1 (chitinase 1)
- LDB3 (LIM domain binding 3)
- ACAT2 (acetyl-CoA acetyltransferase 2)
- ELP4 (elongator acetyltransferase complex subunit 4)
- MTF2 (metal response element binding transcription factor 2)
- C1QB (complement C1q B chain)
- IL16 (interleukin 16)
- ALOX5AP (arachidonate 5-lipoxygenase activating protein)
- GAPDH (glyceraldehyde-3-phosphate dehydrogenase)
- SERPINB13 (serpin family B member 13)
- DNASE2 (deoxyribonuclease 2, lysosomal)
- FMO5 (flavin containing dimethylaniline monoxygenase 5)
- BHMT2 (betaine--homocysteine S-methyltransferase 2)
- CHMP6 (charged multivesicular body protein 6)
- RASA1 (RAS p21 protein activator 1)
- FRS2 (fibroblast growth factor receptor substrate 2)
- NPY (neuropeptide Y)
- PPP1R14B (protein phosphatase 1 regulatory inhibitor subunit 14B)
- DLEC1 (DLEC1 cilia and flagella associated protein)
- SNHG20 (small nucleolar RNA host gene 20)
- FBXO24 (F-box protein 24)
- NFIB (nuclear factor I B)
- BZW1 (basic leucine zipper and W2 domains 1)
- NOL3 (nucleolar protein 3)
- INSIG1 (insulin induced gene 1)
- INHBE (inhibin subunit beta E)
- NRF1 (nuclear respiratory factor 1)
- ADRA1A (adrenoceptor alpha 1A)
- NCR3 (natural cytotoxicity triggering receptor 3)
- APIP (APAF1 interacting protein)
- MTMR7 (myotubularin related protein 7)
- DPF2 (double PHD fingers 2)
- ARHGDIA (Rho GDP dissociation inhibitor alpha)
- KRT5 (keratin 5)
- LETM1 (leucine zipper and EF-hand containing transmembrane protein 1)
- OLFML2B (olfactomedin like 2B)
- CRYGB (crystallin gamma B)
- MAP2K2 (mitogen-activated protein kinase kinase 2)
- RREB1 (ras responsive element binding protein 1)
- AGL (amylo-alpha-1,6-glucosidase and 4-alpha-glucanotransferase)
- ACAA2 (acetyl-CoA acyltransferase 2)
- SCP2 (sterol carrier protein 2)
- BMP15 (bone morphogenetic protein 15)
- AFF1 (ALF transcription elongation factor 1)
- VEGFA (vascular endothelial growth factor A)
- CTRB2 (chymotrypsinogen B2)
- CREB1 (cAMP responsive element binding protein 1)
- NPEPL1 (aminopeptidase like 1)
- ZNF83 (zinc finger protein 83)
- JMJD7 (jumonji domain containing 7)
- REEP4 (receptor accessory protein 4)
- CCKAR (cholecystokinin A receptor)
- ABCA5 (ATP binding cassette subfamily A member 5)
- ITGA2B (integrin subunit alpha 2b)
- HUS1 (HUS1 checkpoint clamp component)
- HEMK1 (HemK methyltransferase 1, mitochondrial release factors N(5)-glutamine)
- CRYGC (crystallin gamma C)
- CA5BP1 (carbonic anhydrase 5B pseudogene 1)
- TOMM70 (translocase of outer mitochondrial membrane 70)
- FKBP1A (FKBP prolyl isomerase 1A)
- KIF14 (kinesin family member 14)
- MVB12B (multivesicular body subunit 12B)
- ZNF862 (zinc finger protein 862)
- NUDT21 (nudix hydrolase 21)
- ADARB1 (adenosine deaminase RNA specific B1)
- RPA1 (replication protein A1)
- FAM234B (family with sequence similarity 234 member B)
- NOL7 (nucleolar protein 7)
- ZNF821 (zinc finger protein 821)
- CALM1 (calmodulin 1)
- ITCH (itchy E3 ubiquitin protein ligase)
- ARHGEF6 (Rac/Cdc42 guanine nucleotide exchange factor 6)
- MIF (macrophage migration inhibitory factor)
- CACNB2 (calcium voltage-gated channel auxiliary subunit beta 2)
- CPED1 (cadherin like and PC-esterase domain containing 1)
- CDK10 (cyclin dependent kinase 10)
- ALDH7A1 (aldehyde dehydrogenase 7 family member A1)
- TBC1D1 (TBC1 domain family member 1)
- XK (X-linked Kx blood group antigen, Kell and VPS13A binding protein)
- NBR1 (NBR1 autophagy cargo receptor)
- ADAM17 (ADAM metallopeptidase domain 17)
- NR0B2 (nuclear receptor subfamily 0 group B member 2)
- RAD54L2 (RAD54 like 2)
- ECEL1 (endothelin converting enzyme like 1)
- COPZ1 (coat protein complex I subunit zeta 1)
- PTPN21 (protein tyrosine phosphatase non-receptor type 21)
- MEIS3P1 (Meis homeobox 3 pseudogene 1)

Down-regulated or lower (159):
ABAT, ABCF2, ABHD6, ABI2, ACKR4, ACYP2, ADAM28, ADCK2, ADGRE5, AICDA, ALDH3A2, AMACR, AMN, ANK1, APOBEC3G, APOC4, ARHGAP15, ARHGAP33, ARPP19, ASGR2, ATG13, ATP2A3, ATP6V0C, ATP6V1C1, ATXN3,
BAZ2A, BET1, BHLHE40, BOLA1, BPHL, BRCA2, BTG3, CACYBP, CALB2, CALM1, CALML5, CALU, CALY, CAMK2B, CAND2, CAPNS1, CASC3, CASP1, CASP6, CBFA2T2, CCDC170, CD207, CD36, CDC14B, CDC27,
CDC45, CDHR1, CEACAM5, CIZ1, CLEC7A, CNOT4, CNOT6, CNPY2, COA1, COL4A3, COMMD4, CREB1, CRIPT, CRK, CSGALNACT2, CSPG5, CTNND1, CYP1A1, CYP2A6, DBH, DCAF11, DCAF13, DDX43, DENND3, DLK2,
DPT, DYNC2LI1, EAF2, ECPAS, EEA1, EFHD1, EIF1AX, EIF5A, ELAC2, EPHB6, EPHX2, FBLN1, FBXO38, FGA, FGFR1, FOXD2, FZD9, GABRR2, GAPDH, GAPVD1, GDPD5, GFPT1, GPR135, GRB10, H2BC12,
HADH, HAX1, HBB, HCFC2, HDGFL3, HNRNPA3, HNRNPL, HOOK1, ID3, IER3, IFNA14, ILK, ITGB3BP, JUN, KCNA6, KHK, KIAA0319L, KIF20B, LCOR, LILRB3, LOC100287483, LOXL3, MAB21L1, MFNG, MTFR1,
NOX5, NRIP2, NUP62, NUP93, OXA1L, PARD3, PGRMC1, POU3F2, PPIB, PPIC, PPID, PTPN13, QKI, RPA1, RPL39L, SCAND1, SENP6, SKIC2, SNHG14, SRC, ST8SIA3, SUV39H1, TANC2, TCF12, TIMP3,
TSSK2, VARS1, ZCCHC24, ZNF839, ZNF84, ZNRF4, ZP2, ZZEF1, ZZZ3
